Organism: Homo sapiens
Source: Enrichr library Ligand Perturbations from GEO
Set type: genes differentially expressed after treatment with a ligand
Resource: http://www.ncbi.nlm.nih.gov/geo/

Up-regulated or higher (317):
ABCA3, ABCB1, ABCD3, ACP6, ACTB, ACTG1, ACTN1, ACTN4, ACTR2, ADAM9, ADRM1, AFF1, AGPAT1, AHCYL1, AKAP1, ALDH3B1, ALDOA, ANXA11, AP1S1, ARF5, ARL3, ARPC1B, ARPC5, ATP1A1, ATP1B1,
ATP5F1E, ATP5MJ, ATP6V0B, ATP6V0C, ATP6V1D, AXL, BIRC2, BIRC3, BLVRB, C3, CA12, CA2, CALB2, CALM2, CAP1, CAP2, CAPN2, CCN2, CCN5, CCNH, CD9, CDC42EP1, CDH4, CDK1, CDKN3,
CEBPB, CHCHD2, CHPT1, CHST8, CKS2, CLEC4M, CLIC1, CORO1C, COX17, COX4I1, COX6C, COX8A, COXFA4, CSRP1, CST1, CST2, CST3, CST4, CST5, CTSB, CTSV, CTTN, CXCL14, CYC1, CYCS,
CYTH4, DHX15, DPM1, DYNLT1, EIF1, EIF4G2, ELOC, ELOVL5, ENO1, EPB41L2, EPS8, ERH, ETFB, F13A1, FDFT1, FDXR, FHL2, FKBP4, GAA, GAPDH, GAS6, GCH1, GCLM, GDI1, GHITM,
GM2A, GNB2, GPR176, GRHPR, GSTO1, GSTP1, GTF3A, H2AZ1, H4C3, HDGF, HK1, HLA-A, HLA-B, HLA-C, HLA-G, HMGA1, HOMER2, HPCAL1, HSD17B4, HSP90AA1, HSP90B1, HSPB1, HSPB8, HUWE1, IGFBP6,
IL24, IL32, IL4R, IRAK1, ISG20, ITPR3, JAK1, JARID2, JPT1, JUND, KIF13B, KIF2C, KLF10, KLRC1, KLRC3, KRT10, KRT15, KRT19, LIF, LOX, LPAR1, LPL, LPXN, LRPAP1, LY6E,
MACROH2A1, MAD1L1, MAFF, MAP1LC3B, MAP2K1, MAPKAPK2, MARCKSL1, MCAM, MCM3, MDH1, MMP12, MMP2, MORF4L2, MPST, MRPL33, MTCH1, MYBL2, MYL12B, MYL6, MYRF, NCAM1, NCF2, NCOR2, NDRG4, NDUFAB1,
NFE2L1, NFIL3, NFKBIA, NHERF1, NOMO2, NPPB, NPR2, OAZ1, P4HA2, PABPC1, PABPC3, PACSIN2, PAK4, PAPSS2, PARP1, PBK, PCBP1, PCM1, PCNA, PDLIM2, PDLIM3, PDLIM4, PDZK1, PHC2, PKM,
PLK1, PLK2, POLR2B, PPA1, PPIF, PPP1R12B, PPP1R15A, PRC1, PRDX3, PRDX6, PSMA1, PSMA2, PSMA3, PSMB7, PSMC2, PSMC3, PSMD2, PTMA, PTP4A2, PTPRH, PTPRM, PTS, PTTG1, PTTG1IP, RAB11A,
RAB32, RAB5C, RAB5IF, RAC2, RAI14, RALA, RANGAP1, RAPGEF2, RASGRF1, RBBP8, RGS10, RHOA, RHOC, RHOQ, RNF14, RPL22, RPL23A, RPL38, RPL41, RPL7, RPL8, RPLP1, RPS10, RPS13, RPS16,
RPS21, RPS27A, RPS28, RPS3, RPS6KA2, RRM1, RRM2, RTN2, SDC4, SDCBP, SEC61A1, SEC61B, SEC61G, SELENOT, SEM1, SEMA3B, SEPTIN7, SEPTIN9, SERPINA1, SERPINB6, SFPQ, SLC25A3, SLC75A1, SLC7A5, SNRPB,
SNRPG, SOX9, SRP72, STAT6, STK24, SUB1, SULT1A1, TACC1, TAGLN2, TALDO1, TARS1, TAX1BP1, TFF1, TGFA, TJP1, TMBIM6, TNFRSF12A, TNIP1, TOM1, TOP2A, TPBG, TPP1, TUBA1A, TWF2, U2AF1,
UBB, UBE2C, UBE2I, UBE2S, UFD1, UGT8, UPF1, UPP1, UQCRFS1, USP1, USP14, WDR1, XRCC6, ZMYND11, ZNF185, ZNF395, ZWINT

Down-regulated or lower (283):
ABLIM1, ACACA, ACAT1, AKAP12, ALPP, ANP32A, ANXA10, ANXA2, ANXA5, ANXA8, APEX1, ARL4C, ATP5F1B, ATP5PO, BANF1, BEX3, BMP4, BMP5, BSG, CAPNS1, CCDC85B, CCN1, CCNG1, CCNI, CCT4,
CD59, CD63, CDK2AP1, CERS2, CHD4, CIRBP, CLDND1, CLIC3, CLU, CNBP, CNIH1, CNN3, COL1A1, COL4A1, COL5A1, COTL1, CRYAB, CSDE1, CTBP1, CTBP2, CTDSP2, CTSA, DBI, DBN1, DDX39B,
DNAJB2, DRAP1, DYSF, ECHS1, EDIL3, EEF1A2, EEF1D, EFNB3, EIF2AK1, EIF3CL, EIF4A1, EIF4A2, EIF4B, EMP3, ENC1, EPHB4, ERBB2, ETHE1, FBN2, FHL1, FKBP1A, FOXN3, FSCN1, FTH1, GCSHP5,
GJA1, GLRX, GNAI1, GPRC5A, GPX1, GPX4, GRB10, GSDME, GSTM2, H1-0, H1-10, H2AC6, H2BC12, H2BC12L, H2BC5, H3-3B, H3P6, HADHB, HBP1, HIF1A, HMGB3, HMGN2, HNRNPC, HSPA8, HSPD1,
ID1, ID4, IER3, IFNGR2, IGFBP7, IMPDH2, KHDRBS1, KLHDC2, KLK6, KRT17, KRT18, KRT75, KRT8, KRT81, LAMP1, LAPTM4B, LDHA, LDHB, LGALS3, LOXL1, LOXL2, LTA4H, LTBP2, MAGED1, MAGED2,
MFAP2, MIF, MKNK2, MN1, MSN, MT1H, MT1X, MT2A, MTHFD1, MXI1, MXRA7, NDRG1, NDUFB4, NDUFS2, NEFL, NIPSNAP1, NME1, NME1-NME2, NME4, NNMT, NONO, NPC2, NPM1, NUCLEOLIN, PABPC4,
PAFAH1B3, PAICS, PAM, PCBP2, PCOLCE, PDGFC, PDXK, PEBP1, PGK1, PHB2, PLSCR3, PODXL, POLR2E, PPM1D, PPP3CA, PPT1, PRAME, PRMT1, PSME1, RAB13, RAB31, RACK1, RANBP1, RAP2B, RBMX,
RCN1, RGS4, RHOB, RPL10A, RPL12, RPL13A, RPL15, RPL17, RPL18, RPL18AP3, RPL19, RPL23, RPL24, RPL28, RPL32, RPL34, RPL35, RPL36A, RPL5, RPL6, RPL7A, RPS11, RPS12, RPS14, RPS15A,
RPS17, RPS18, RPS23, RPS24, RPS25, RPS26, RPS27, RPS27L, RPS29, RPS3A, RPS5, RPS6, RPS7, S100A10, S100A11, S100A2, S100A6, SARAF, SCD, SERPINE1, SERPINH1, SFN, SFRP1, SH3BP4, SHC1,
SLC12A7, SLC18A3, SLC2A4RG, SLC38A2, SLC6A8, SNAI2, SNRPD2, SOD1, SOX4, SPARC, SPTAN1, SRI, SSR2, STAT3, SUMO3, SYNPO, TBL1X, TGFB2, TGIF1, TGM2, THY1, TLE1, TLR4, TMEM258, TMSB10,
TMSB15A, TNFRSF1A, TNNT1, TNS3, TOMM7, TPI1, TPM1, TPM2, TPST2, TPT1, TRAM1, TRAM2, TRIM28, TSC22D1, TSPO, TUBB, TUBB3, TUFT1, TXNIP, TYMS, UBE2E3, UCP2, UQCR10, UQCRQ, USP22,
VAPA, VAT1, VDAC1, VIM, WNT5A, YBX3, YWHAZ, ZFP36L1

Gene list: 17beta-estradiol_human_U2OS osteosarcoma cell line_GDS1094_ligand:46
Study: GDS1094
